# CPC004 HCC515 6H-cyclosporine-10.0

Organism: Homo sapiens
Source: Enrichr library LINCS L1000 Chem Pert
Set type: genes differentially expressed after treatment with a drug or compound
Resource: https://clue.io/

Up-regulated or higher (49):
- APOC4 (apolipoprotein C4)
- CPS1-IT1 (CPS1 intronic transcript 1)
- ADH1B (alcohol dehydrogenase 1B (class I), beta polypeptide)
- CCL25 (C-C motif chemokine ligand 25)
- CASP1 (caspase 1)
- TERF2IP (TERF2 interacting protein)
- CASP8 (caspase 8)
- MEIS3P1 (Meis homeobox 3 pseudogene 1)
- XPNPEP2 (X-prolyl aminopeptidase 2)
- FTSJ1 (FtsJ RNA 2'-O-methyltransferase 1)
- EPB41L1 (erythrocyte membrane protein band 4.1 like 1)
- ACTN2 (actinin alpha 2)
- CCDC87 (coiled-coil domain containing 87)
- FGA (fibrinogen alpha chain)
- TRIM13 (tripartite motif containing 13)
- RPA2 (replication protein A2)
- NBR1 (NBR1 autophagy cargo receptor)
- ACBD3 (acyl-CoA binding domain containing 3)
- BRCA2 (BRCA2 DNA repair associated)
- GNRHR (gonadotropin releasing hormone receptor)
- E2F5 (E2F transcription factor 5)
- NOTCH1 (notch receptor 1)
- ENSA (endosulfine alpha)
- TRPM3 (transient receptor potential cation channel subfamily M member 3)
- ASGR2 (asialoglycoprotein receptor 2)
- CNTN1 (contactin 1)
- ACP1 (acid phosphatase 1)
- ZSCAN2 (zinc finger and SCAN domain containing 2)
- UBOX5 (U-box domain containing 5)
- C5 (complement C5)
- TMEM260 (transmembrane protein 260)
- ACRV1 (acrosomal vesicle protein 1)
- RAC2 (Rac family small GTPase 2)
- NCR3 (natural cytotoxicity triggering receptor 3)
- DHX38 (DEAH-box helicase 38)
- MCOLN1 (mucolipin TRP cation channel 1)
- CHST5 (carbohydrate sulfotransferase 5)
- FGF21 (fibroblast growth factor 21)
- FRS3 (fibroblast growth factor receptor substrate 3)
- ATP11B (ATPase phospholipid transporting 11B (putative))
- FAM20B (FAM20B glycosaminoglycan xylosylkinase)
- HADHA (hydroxyacyl-CoA dehydrogenase trifunctional multienzyme complex subunit alpha)
- GADD45A (growth arrest and DNA damage inducible alpha)
- CYP1A2 (cytochrome P450 family 1 subfamily A member 2)
- MAP2K2 (mitogen-activated protein kinase kinase 2)
- CHRNB1 (cholinergic receptor nicotinic beta 1 subunit)
- MTMR7 (myotubularin related protein 7)
- LIMCH1 (LIM and calponin homology domains 1)
- CALU (calumenin)

Down-regulated or lower (35):
- ALOX5AP (arachidonate 5-lipoxygenase activating protein)
- KNOP1 (lysine rich nucleolar protein 1)
- CDC14B (cell division cycle 14B)
- NR0B1 (nuclear receptor subfamily 0 group B member 1)
- CDC40 (cell division cycle 40)
- DNPH1 (2'-deoxynucleoside 5'-phosphate N-hydrolase 1)
- PGAM1 (phosphoglycerate mutase 1)
- CDS2 (CDP-diacylglycerol synthase 2)
- IL16 (interleukin 16)
- AURKA (aurora kinase A)
- GPX2 (glutathione peroxidase 2)
- HAT1 (histone acetyltransferase 1)
- DPY19L2P2 (DPY19L2 pseudogene 2)
- ABHD2 (abhydrolase domain containing 2, acylglycerol lipase)
- DEPDC1 (DEP domain containing 1)
- MAP2K3 (mitogen-activated protein kinase kinase 3)
- NR0B2 (nuclear receptor subfamily 0 group B member 2)
- ARID4B (AT-rich interaction domain 4B)
- CCDC40 (coiled-coil domain 40 molecular ruler complex subunit)
- NRF1 (nuclear respiratory factor 1)
- ESR1 (estrogen receptor 1)
- KCNH6 (potassium voltage-gated channel subfamily H member 6)
- PMS2P3 (PMS1 homolog 2, mismatch repair system component pseudogene 3)
- DNASE1L1 (deoxyribonuclease 1 like 1)
- GMDS (GDP-mannose 4,6-dehydratase)
- BLCAP (BLCAP apoptosis inducing factor)
- B4GALT7 (beta-1,4-galactosyltransferase 7)
- OR10J1 (olfactory receptor family 10 subfamily J member 1)
- AOX1 (aldehyde oxidase 1)
- AHNAK (AHNAK nucleoprotein)
- CREB3L1 (cAMP responsive element binding protein 3 like 1)
- LINC01565 (long independently transcribed non-coding RNA 1565)
- NUDT21 (nudix hydrolase 21)
- SYNRG (synergin gamma)
- BNC1 (basonuclin zinc finger protein 1)
